Set: ANLE-138B
Species: Homo sapiens
Database: Harmonizome dataset LINCS L1000 CMAP Chemical Perturbation Consensus Signatures
Set type: small molecule perturbation
Association: gene-small molecule associations by differential expression of gene following small molecule perturbation
Measurement: gene expression by L1000 assay

Increased expression (24):
NPAS3, FBXL12, FGF1, TFF1, VIPR2, RHBG, ADGRB3, CDH2, CXCL12, CCDC85C, SELL, POLR3D, PLOD2, EPHB2, SFRP1, TPSG1, ADGRE1, PMP2, KCNJ14, ACSM5, SEC11A, WDR82, HS3ST3A1, RAPGEFL1

Decreased expression (23):
- CD40 (CD40 molecule)
- NFATC3 (nuclear factor of activated T cells 3)
- CLTA (clathrin light chain A)
- NIT1 (nitrilase 1)
- TIMM17B (translocase of inner mitochondrial membrane 17B)
- PLCXD1 (phosphatidylinositol specific phospholipase C X domain containing 1)
- CASP10 (caspase 10)
- RGP1 (RGP1 partner of RAB6A GEF complex)
- ALOX5 (arachidonate 5-lipoxygenase)
- CERS4 (ceramide synthase 4)
- PLA2G1B (phospholipase A2 group IB)
- NVL (nuclear VCP like)
- NR0B1 (nuclear receptor subfamily 0 group B member 1)
- MUC3A (mucin 3A, cell surface associated)
- PNOC (prepronociceptin)
- CELF3 (CUGBP Elav-like family member 3)
- PLA2G4A (phospholipase A2 group IVA)
- DFFA (DNA fragmentation factor subunit alpha)
- APTX (aprataxin)
- VPS37C (VPS37C subunit of ESCRT-I)
- TMC5 (transmembrane channel like 5)
- APOA4 (apolipoprotein A4)
- SLC12A7 (solute carrier family 12 member 7)
